# CRCGN013_HEPG2_24H:M11

Organism: Homo sapiens
Source: Harmonizome dataset Carcinogenome Chemical Perturbation Carcinogenicity Signatures
Set type: small molecule perturbation
Association: gene-small molecule perturbation associations by differential expression of gene following small molecule perturbation
Measurement: gene expression by L1000 assay

dipropylene glycol 2.52 um perturbation at 24 h in HEPG2 (Carcinogenome)

Increased expression (25):
PPARG, RPP38, P4HTM, E2F2, DENND2D, NR3C1, C2CD2, H2BC12, PCDHB11, IGHMBP2, CCNF, SNX7, HYOU1, CEP57, SMAD3, CYCS, DCUN1D4, MCUR1, WDTC1, SLC4A3, ZNF589, CDC123, MPC2, RBP4, TFPT

Decreased expression (20):
- ST6GALNAC2 (ST6 N-acetylgalactosaminide alpha-2,6-sialyltransferase 2)
- UGDH (UDP-glucose 6-dehydrogenase)
- CDC20 (cell division cycle 20)
- IARS2 (isoleucyl-tRNA synthetase 2, mitochondrial)
- THAP11 (THAP domain containing 11)
- TARBP1 (tRNA guanosine 2 -O-methyltransferase TARBP1)
- PCNA (proliferating cell nuclear antigen)
- MRPS16 (mitochondrial ribosomal protein S16)
- HMGCS1 (3-hydroxy-3-methylglutaryl-CoA synthase 1)
- HMG20B (high mobility group 20B)
- CASP3 (caspase 3)
- MAP7 (microtubule associated protein 7)
- UBE3C (ubiquitin protein ligase E3C)
- MAPK13 (mitogen-activated protein kinase 13)
- EIF5 (eukaryotic translation initiation factor 5)
- CTSD (cathepsin D)
- EGF (epidermal growth factor)
- SENP6 (SUMO specific peptidase 6)
- OXA1L (OXA1L mitochondrial inner membrane insertase)
- CLDN1 (claudin 1)
